GSE133516_5_v_7_kat7_human
Homo sapiens, Harmonizome dataset RummaGEO Gene Perturbation Signatures

rna molm13 ctrl d3 cell line wildtype days knockout day3 human vs rna molm13 kat7aid cell line human (RummaGEO, )

Study: GSE133516
Link: https://rummageo.com/term-search?q=GSE133516
Set type: gene perturbation
Association: gene-gene perturbation associations by differential expression of genes across RNA-seq samples from NCBI GEO
Measurement: gene expression by RNA-seq

Increased expression (15):
- AIMP1 (aminoacyl tRNA synthetase complex interacting multifunctional protein 1)
- CHTOP (chromatin target of PRMT1)
- DOLPP1 (dolichyldiphosphatase 1)
- EIF3J (eukaryotic translation initiation factor 3 subunit J)
- EXO5 (exonuclease 5)
- FAM50B (family with sequence similarity 50 member B)
- LGALS3 (galectin 3)
- LYAR (Ly1 antibody reactive)
- ORC6 (origin recognition complex subunit 6)
- PLIN2 (perilipin 2)
- RGS16 (regulator of G protein signaling 16)
- RRP9 (ribosomal RNA processing 9, U3 small nucleolar RNA binding protein)
- TPD52 (tumor protein D52)
- TSEN15 (tRNA splicing endonuclease subunit 15)
- TUSC1 (tumor suppressor candidate 1)

Decreased expression (70):
- HCAR3 (hydroxycarboxylic acid receptor 3)
- TCIRG1 (T cell immune regulator 1, ATPase H+ transporting V0 subunit a3)
- AP5B1 (adaptor related protein complex 5 subunit beta 1)
- RTL8B (retrotransposon Gag like 8B)
- WDTC1 (WD and tetratricopeptide repeats 1)
- SLC25A23 (solute carrier family 25 member 23)
- TNS3 (tensin 3)
- MVB12B (multivesicular body subunit 12B)
- KIF3C (kinesin family member 3C)
- PPP2R5D (protein phosphatase 2 regulatory subunit B'delta)
- USP19 (ubiquitin specific peptidase 19)
- SPG11 (SPG11 vesicle trafficking associated, spatacsin)
- CXCL14 (C-X-C motif chemokine ligand 14)
- MMAB (metabolism of cobalamin associated B)
- UBR2 (ubiquitin protein ligase E3 component n-recognin 2)
- APLP2 (amyloid beta precursor like protein 2)
- ACTA2 (actin alpha 2, smooth muscle)
- SLAMF8 (SLAM family member 8)
- FAM110B (family with sequence similarity 110 member B)
- FCHSD2 (FCH and double SH3 domains 2)
- RET (ret proto-oncogene)
- ARRB1 (arrestin beta 1)
- KIAA0586 (KIAA0586)
- VPS11 (VPS11 core subunit of CORVET and HOPS complexes)
- H2AJ (H2A.J histone)
- NBAS (NBAS subunit of NRZ tethering complex)
- ELMO1 (engulfment and cell motility 1)
- MXD4 (MAX dimerization protein 4)
- CYLD (CYLD lysine 63 deubiquitinase)
- GSN (gelsolin)
- GAB3 (GRB2 associated binding protein 3)
- DDX60L (DExD/H-box 60 like)
- WIPF1 (WAS/WASL interacting protein family member 1)
- MAP3K1 (mitogen-activated protein kinase kinase kinase 1)
- GOLGA8Q (golgin A8 family member Q)
- TIMP2 (TIMP metallopeptidase inhibitor 2)
- UBXN7 (UBX domain protein 7)
- REP15 (RAB15 effector protein)
- IRAK3 (interleukin 1 receptor associated kinase 3)
- RHOBTB3 (Rho related BTB domain containing 3)
- TCF12 (transcription factor 12)
- NCKAP1L (NCK associated protein 1 like)
- NUMB (NUMB endocytic adaptor protein)
- XRN1 (5'-3' exoribonuclease 1)
- ZER1 (zyg-11 related cell cycle regulator)
- DOCK7 (dedicator of cytokinesis 7)
- HDAC4 (histone deacetylase 4)
- ZNF106 (zinc finger protein 106)
- GDF11 (growth differentiation factor 11)
- PLEKHM3 (pleckstrin homology domain containing M3)
- PPFIBP1 (PPFIB scaffold protein 1)
- ANO6 (anoctamin 6)
- MYO7A (myosin VIIA)
- SEZ6L2 (seizure related 6 homolog like 2)
- UNC45A (unc-45 myosin chaperone A)
- SIX2 (SIX homeobox 2)
- TENM3 (teneurin transmembrane protein 3)
- BRWD3 (bromodomain and WD repeat domain containing 3)
- ATP7A (ATPase copper transporting alpha)
- UBL4A (ubiquitin like 4A)
- SCIMP (SLP adaptor and CSK interacting membrane protein)
- RAB11FIP4 (RAB11 family interacting protein 4)
- BRAF (B-Raf proto-oncogene, serine/threonine kinase)
- TNFRSF8 (TNF receptor superfamily member 8)
- CD82 (CD82 molecule)
- ZEB2 (zinc finger E-box binding homeobox 2)
- ARSA (arylsulfatase A)
- ATP9A (ATPase phospholipid transporting 9A)
- HELZ (helicase with zinc finger)
- SPINT1 (serine peptidase inhibitor, Kunitz type 1)
